CPC004 HCC515 24H-gitoxigenin-10.0
Homo sapiens, Enrichr library LINCS L1000 Chem Pert

Set type: genes differentially expressed after treatment with a drug or compound
Resource: https://clue.io/

Up-regulated or higher (160):
AASS, ABCA4, ABCB6, ABCC8, ABHD2, ABHD6, ACAA2, ACTL7A, ADCY2, ADCYAP1, AKT1, AMELY, APEH, APMAP, APOOL, ARHGAP11A, ARHGAP19, ARHGAP22, ARHGEF3, ASIC2, ASRGL1, ASS1, ATP2B3, ATP6V0A1, ATP6V0E1,
BCL7C, BRD3OS, BTF3P11, C1QA, C1QB, C2CD5, CA3, CBX3, CCDC30, CCKAR, CCND2, CD163, CDKN2D, CEP76, CFH, CPD, CPSF4, CRBN, CREB1, DAPK1, DBI, DDB1, DDX4, DECR2, DLD,
DNMT1, DUSP3, ECPAS, EI24, ENTREP3, EPHX2, ERAL1, ESR1, F3, FAM234B, FBXO24, GPATCH1, GRID2, GRIK1, GRK6, GULP1, H2BC4, HAUS5, HIC2, HLA-DRA, HMBS, HNRNPH2, HTR5A, HUNK, HUS1,
IDUA, IGF1R, IGHM, IMPG1, INTS9, IPO7, IQGAP1, ITGA2, ITGA4, ITPKC, ITPR1, JAG2, KCNF1, KCNK5, KCNQ2, KDM3A, KERA, KLHL9, KRAS, LEPR, LOC100499177, LOXL2, LSM14A, LY75, MAB21L1,
MAGI2, MAN2B1, MAPK1IP1L, MARS1, MPP3, MRPL40, MYCBP2, NCR1, NEU2, NFYA, NPHP4, NPR1, NRG1, NSDHL, OGFRL1, OGT, OR2J3, ORC1, PAX4, PCBD1, PKP3, PLCE1, PNP, POLR2I, POLR3G,
POM121L9P, PPIL2, PPP1R14B, PPP2R5D, PRKG1, PRKX, PRNP, PRPF18, PSMF1, PTGES, PTPRC, RAD50, RB1, RBPMS, RELB, SFRP1, SLC27A3, SNX11, SRCAP, STUM, TAF1A, TAF6, TBC1D1, TBX10, TCTN1,
TGFB3, TGFBR2, TXNRD1, UBR7, VIPAS39, WASHC3, YME1L1, ZCCHC24, ZWILCH, ZWINT

Down-regulated or lower (80):
- CD81 (CD81 molecule)
- CALM1 (calmodulin 1)
- NXT1 (nuclear transport factor 2 like export factor 1)
- CPNE6 (copine 6)
- DNAL4 (dynein axonemal light chain 4)
- ANXA2 (annexin A2)
- GOLGB1 (golgin B1)
- NET1 (neuroepithelial cell transforming 1)
- BAD (BCL2 associated agonist of cell death)
- HSD17B12 (hydroxysteroid 17-beta dehydrogenase 12)
- HCN2 (hyperpolarization activated cyclic nucleotide gated potassium and sodium channel 2)
- HBB (hemoglobin subunit beta)
- ZYX (zyxin)
- ALAD (aminolevulinate dehydratase)
- ABCC3 (ATP binding cassette subfamily C member 3)
- CDKN1C (cyclin dependent kinase inhibitor 1C)
- CYB5R4 (cytochrome b5 reductase 4)
- ATRX (ATRX chromatin remodeler)
- KXD1 (KxDL motif containing 1)
- AOX1 (aldehyde oxidase 1)
- DHDDS (dehydrodolichyl diphosphate synthase subunit)
- GNA15 (G protein subunit alpha 15)
- RFNG (RFNG O-fucosylpeptide 3-beta-N-acetylglucosaminyltransferase)
- ZNF83 (zinc finger protein 83)
- WDR83OS (WD repeat domain 83 opposite strand)
- ANKRD12 (ankyrin repeat domain 12)
- RFC2 (replication factor C subunit 2)
- CBLB (Cbl proto-oncogene B)
- EIF5A (eukaryotic translation initiation factor 5A)
- ZSCAN12 (zinc finger and SCAN domain containing 12)
- EHD1 (EH domain containing 1)
- ARHGAP33 (Rho GTPase activating protein 33)
- CLN3 (CLN3 lysosomal/endosomal transmembrane protein, battenin)
- DNAAF2 (dynein axonemal assembly factor 2)
- ZNF821 (zinc finger protein 821)
- DPYD (dihydropyrimidine dehydrogenase)
- EIF1AX (eukaryotic translation initiation factor 1A X-linked)
- ZNF862 (zinc finger protein 862)
- OR7C1 (olfactory receptor family 7 subfamily C member 1)
- CEP83 (centrosomal protein 83)
- ZNF287 (zinc finger protein 287)
- GGA1 (golgi associated, gamma adaptin ear containing, ARF binding protein 1)
- HSPA1A (heat shock protein family A (Hsp70) member 1A)
- YJU2 (YJU2 splicing factor homolog)
- ACSL5 (acyl-CoA synthetase long chain family member 5)
- DSCC1 (DNA replication and sister chromatid cohesion 1)
- KDELR2 (KDEL endoplasmic reticulum protein retention receptor 2)
- TNFRSF4 (TNF receptor superfamily member 4)
- ARFRP1 (ARF related protein 1)
- COL6A1 (collagen type VI alpha 1 chain)
- DEPDC5 (DEP domain containing 5, GATOR1 subcomplex subunit)
- ABCG1 (ATP binding cassette subfamily G member 1)
- BACH1 (BTB domain and CNC homolog 1)
- AAK1 (AP2 associated kinase 1)
- EGFR (epidermal growth factor receptor)
- TLE1 (TLE family member 1, transcriptional corepressor)
- OPLAH (5-oxoprolinase, ATP-hydrolysing)
- GRAMD1C (GRAM domain containing 1C)
- RETREG2 (reticulophagy regulator family member 2)
- FBN1 (fibrillin 1)
- CASKIN2 (CASK interacting protein 2)
- C3 (complement C3)
- EVX1 (even-skipped homeobox 1)
- TMEM109 (transmembrane protein 109)
- GIP (gastric inhibitory polypeptide)
- FAM215A (family with sequence similarity 215 member A)
- YKT6 (YKT6 vesicular SNARE protein)
- DHRS2 (dehydrogenase/reductase 2)
- ST3GAL5 (ST3 beta-galactoside alpha-2,3-sialyltransferase 5)
- DDX60 (DExD/H-box helicase 60)
- ATP4A (ATPase H+/K+ transporting subunit alpha)
- CREBBP (CREB binding lysine acetyltransferase)
- CLEC7A (C-type lectin domain containing 7A)
- AURKA (aurora kinase A)
- ACSBG1 (acyl-CoA synthetase bubblegum family member 1)
- CRB1 (crumbs cell polarity complex component 1)
- SPX (spexin hormone)
- C3AR1 (complement C3a receptor 1)
- RPL39L (ribosomal protein L39 like)
- ZNF91 (zinc finger protein 91)
